# Multi-Treatment Models Breast Cancer GSE136823 3

Organism: Homo sapiens
Source: Enrichr library RNAseq Automatic GEO Signatures Human
Set type: genes differentially expressed between conditions of a GEO RNA-seq study

Up-regulated or higher (250):
ABAT, AC006486.9, ACBD4, ACP6, ACSS1, ACTA2, ADAMTS7, ADORA1, AFAP1L2, AHNAK2, ALPK3, ANK1, ANO9, ANXA9, AP000769.1, APOBEC3C, APOE, AQP3, AREG, ARRDC3, ATOSA, ATP2B4, B4GALT1, BBC3, BDKRB2,
BICDL2, BIRC3, BLK, BLNK, BMERB1, BRSK1, BTG2, C14orf132, C19orf33, C5AR1, CALCOCO1, CALD1, CAPG, CAPN2, CATSPERG, CCDC90B, CCN5, CCND1, CDKN1A, CEL, CEMIP2, CLCA2, CLSTN3, COL11A2, COL27A1,
CPE, CUL7, CYFIP2, CYP24A1, DDB2, DEPTOR, DHRS2, DHX57, DLC1, DNMBP, DQX1, DYRK1B, ECE1, EID1, EML2, EPPK1, EPS8L1, EPS8L2, ERCC1, ETS2, FAXDC2, FBXO2, FDXR, FHL2, FOS,
FRMPD2, GAD1, GASK1B, GFRA2, GPR87, GRN, H2AC6, H2BC21, H3C6, HAPLN3, HES2, HHAT, HIVEP3, HSPA4L, HSPB8, ICAM1, IDUA, IFI35, IFITM10, IGF1R, IGFBP5, IL1RN, IL20, INKA2, INPP4B,
INPP5D, INSR, INSYN2A, IP6K2, IQCN, IRS2, IRX3, JMJD1C, KCNF1, KDM4B, KDM5B, KIAA1217, KRT15, LACC1, LAMB2, LATS2, LDHD, LIF, LONRF2, LRP1, LRP10, LTBP2, LXN, MACC1, MAF,
MAFF, MAP3K8, MAST4, MBNL2, MDM2, MFGE8, MIMS2, MLPH, MORN2, MOV10, MR1, MVP, MXD1, MXD4, MYO15B, MYOF, NADSYN1, NAV2, NCKAP5L, NFKBIA, NPY1R, NTN1, NYNRIN, OPTN, ORAI3,
OSMR, PADI3, PAPLN, PAQR6, PARP10, PARP14, PBXIP1, PDK4, PDLIM3, PEX11A, PGPEP1, PHLDA1, PHLDA3, PI4K2A, PIDD1, PLEKHA6, PLXNB2, PLXNB3, PNRC1, PODXL, POLH, PPM1D, PPP1R3B, PRAG1, PROM2,
PSTPIP2, PTAFR, PTGES, PYCARD, PYROXD2, RAB17, RAB31, RASGRP1, RET, RFX5, RHOC, RIGI, RNF150, RP11-295K3.1, RP11-611O2.3, RSPH3, RTL5, S100A7A, SAMD9, SDSL, SECISBP2L, SEPTIN9, SESN1, SHC4, SHFL,
SIN3B, SLC12A4, SLC14A1, SLC43A2, SLC4A3, SLC6A12, SMAD3, SMIM10L2A, SPEG, SPOCD1, SPTSSB, SSPOP, STAT3, STAT6, STK36, SUSD6, SYTL1, SYTL2, TBC1D9, TCEAL1, TEX14, TFDP2, THBS1, TMC4, TMEM154,
TMEM229B, TMEM63B, TNFRSF10A, TNFRSF10B, TOM1L2, TP53I3, TP53INP1, TPM2, TRAK1, TRIM55, TSPYL4, TXNIP, UCP2, VMP1, WBP1, WFDC2, XPC, YPEL2, YPEL3, ZMAT3, ZNF219, ZNF423, ZNF710, ZNF750, ZNFX1

Down-regulated or lower (250):
TXNDC5, MELK, ANLN, SGO1, ARHGAP11A, DSN1, KIFC1, ARHGAP19, TRIP13, TICRR, ERCC6L, CKAP2L, PLK4, AURKB, SMC4, MAD2L1, DEK, CHTF18, CENPF, BIRC5, CENPI, GEN1, PRR11, CENPL, UBE2T,
SPC24, SHCBP1, CENPN, C4orf46, PRC1, CENPH, CDC25A, GAS2L3, MCM4, TACC3, ATAD2, NSD2, KIF18A, SPDL1, TUBB, PKMYT1, LRR1, SOWAHA, NCAPG, GPSM2, RPL22L1, FEN1, RAD51, ATAD5, CDCA2,
RUMY4, DLGAP5, POLA2, DBF4, AURKA, USP1, SUV39H1, TTF2, H1-10, RACGAP1, LSM4, FBXO5, ABCC4, HJURP, NDC80, DSCC1, GGH, NCAPH, FANCB, CDC20, HASPIN, HMGB2, CENPE, DIAPH3, SGO2,
CENPU, PIR, PIMREG, TROAP, LBR, BARD1, ASPM, RECQL4, E2F8, HMGB3, LRP8, AUNIP, CEP55, FIRRM, PHGDH, GMNN, KIF22, CDC25C, CDC45, CDCA8, MCM8, MTHFD1, RAD54L, DTYMK, ASF1B,
UBE2C, RFC4, CENPA, DEPDC1B, KIF2C, DDX39A, RNASEH2A, NUP188, MARS1, STIL, CCSAP, KIF14, NCAPD2, BRI3BP, GTSE1, PLK1, SKA3, FANCA, ELOVL7, TTK, POC1A, KIF11, BRCA1, HPDL, UHRF1,
FANCI, GCLM, CDKN3, BRCA2, CDCA7, CDC25B, FANCD2, PHF19, LMNB1, SACK1D, UGT1A6, PARPBP, RAD54B, KIF20B, EXO1, HELLS, DBF4B, KNL1, LONP1, RAD51AP1, CKS1B, TPX2, KPNA2, ZNF331, CERK,
TCF19, BORA, ORC1, NSMCE4A, PBK, XRCC2, C18orf54, RRM2, KIF23, CDK1, MCM7, TONSL, JADE1, SPAG5, MYBL2, GINS4, NEIL3, DCK, CENPO, POLE2, HNRNPAB, NCAPG2, DUSP9, TRIM16L, BRIP1,
DEPDC1, MMS22L, CCNA2, GINS2, CHEK1, TBC1D31, CTSC, HMGB1, ESCO2, MND1, BUB1B, NUF2, RP11-673C5.1, ZWILCH, ESPL1, TOP2A, KNSTRN, KIF15, CIT, ECT2, CDC6, OIP5, KIF18B, RUMY2, KIF20A,
RTKN2, BUB1, KIF4A, B4GALNT1, MTHFD1L, NEK2, TRAIP, CCNB2, XPOT, TK1, CDCA3, PIF1, TMPO, BLM, RBL1, DHTKD1, CCNF, E2F1, RMI1, POLQ, FAM111B, CIP2A, GINS1, COQ2, TMEM106C,
PSRC1, E2F2, TMEM97, POGLUT3, DNAJC9, RFC5, MCM10, SAPCD2, DDIAS, NDC1, HADH, FOXM1, TEDC2, SPC25, IQGAP3, WDR62, CTNNAL1, CCNB1, ARHGEF39, TUBA1C, WDHD1, SKA1, MCM6, HMMR, CDCA5

Study: GSE136823
